Gene list: AZD-7648_CHP-212
Species: Homo sapiens
Database: Harmonizome dataset Tahoe Therapeutics Tahoe 100M Perturbation Atlas
Description: AZD-7648 perturbation in CHP-212 cell line (Tahoe Therapeutics)
Set type: drug perturbation
Association: gene-drug perturbation associations by differential expression of gene following drug perturbation
Measurement: gene expression by RNA-seq

Increased expression (100):
FMN1, VCL, LSAMP, SYT1, NALF1, EXT1, RPS6, ZSWIM6, AKAP12, HSP90AA1, PTPRD, PRKCA, HSP90AB1, ACTG1, RPL23, RPS3, BPTF, SLIT2, THSD4, GREM2, ZNF804A, BCAS3, TLE4, TIMP3, NRG1,
ANTXR1, RPL19, NPAS2, TPM1, LPIN1, TCF7L2, RPS12, CADM2, PTMA, ITGA1, HNRNPA2B1, KLHL13, PRRC2C, MYCN, RPS17, DST, LGR5, RPL26, SP100, PDE3A, LOC102724023, RPL37A, STK38L, SLC38A2, CALD1,
RNF213, RBMS3, TRIO, VMP1, MYH9, COL1A1, ST6GALNAC3, NPM1, DNAH14, HSPA8, CRH, B2M, RPL36, LPP, PBX1, HSP90B1, RIGI, RPS19, ATRX, DDX1, GLCCI1, LUC7L3, LINGO2, TPST1, EGR1,
IMMP2L, SIK2, EIF1, FAM107B, LRFN5, NAP1L1, NR4A3, DGKH, RACK1, EFNA5, RPL34, NFE2L2, RPL27, ATXN1, IER3, ADAMTS1, FRMD4A, RPL32, PDLIM5, PLCB1, RUNX1, MAPK10, PCNX4, ASH1L, JUP

Decreased expression (100):
IGF2, HELZ, WDR45B, RBPJ, NPEPPS, FAM13A, HILPDA, OGA, MARCHF6, USP3, KDM3A, WSB1, NAMPT, MDM2, TENT5A, P4HB, RAB6A, CDC27, HIF1A, LCORL, ZNF292, MIS18BP1, NDRG1, PPM1D, KMT2C,
CNOT2, MMAB, P4HA1, DTNA, KLHL24, ANXA2, PFKFB4, UBA2, RNF24, KMT2E, GOLGA4, PRPF8, UBR5, WAC, ESYT2, XPO1, CEP95, PIK3C2A, RNMT, UBA6, MXI1, ACBD3, MINDY2, TFG, EYA1,
SRP54, SREBF2, MARK3, LMAN1, HMGB2, AP3B1, VDAC1, FNDC3B, SSBP2, NEK7, KDM2A, GPCPD1, CTDSPL2, ZNF654, CERT1, PREPL, RIOK3, HMGA1, PDK3, C1orf21, RARA, CCNY, ELF2, ARHGAP12, BRWD1,
UBE2O, PDPK1, CABIN1, SPAG9, ZFR, GARS1, SUCO, PSME4, SLC25A36, NUP58, EIF2AK3, DENND4C, NEMF, SETD5, HBP1, MON2, RTN4, AMBRA1, GNG2, KDM6A, SEPTIN2, TENT4A, DHX15, PTPN12, HDAC2
